CPC004 HT29 6H-paroxetine hydrochloride-10.0
Homo sapiens, Enrichr library LINCS L1000 Chem Pert

Set type: genes differentially expressed after treatment with a drug or compound
Resource: https://clue.io/

Up-regulated or higher (22):
ADCY9, ADH5, ANXA2P1, ASB4, ATP6V0E1, BATF, CACYBP, CASP10, CBFA2T2, CIZ1, CLTA, CRISP1, CYP46A1, DBP, DSG2, EP400, ERLIN1, FRZB, H2BC8, IL6ST, NAXD, NOTCH1

Down-regulated or lower (3):
DFFB, RAB11B, EED
